MCF7 PF-573228 10NM 24H
Homo sapiens, Enrichr library Sciplex Drug Perturbation Signatures 2025

Set type: genes differentially expressed after treatment with a drug or compound
Resource: https://jaspar.elixir.no/

Up-regulated or higher (499):
ABL1, EMSY, TANC1, PTPRE, NSMCE2, ERBB3, ERBB4, AHNAK, YAF2, NUP50, RPS5, NPDC1, DIAPH3, EP300, TPD52L1, PREX1, FARP1, PARD3, CMIP, BCR, CCDC47, SAMD12, CYP1B1, RPL10A, CALM1,
MACROD1, RALY, MYLIP, NBEA, PRRT3, RSL24D1, RAI1, RPS27A, DEK, CAMK1D, REEP5, TTL, PGRMC1, UNK, CCSER1, MYO16, TEX2, CD9, ANKRD28, DPP7, PRKCE, TMEM258, PHPT1, CDK19, ESYT2,
YWHAE, RNF115, DMPK, HP1BP3, TMEM44, VDAC1, HECTD4, RNF19A, SPOP, MAPK8, COX19, EPC2, EIF3E, RPS21, DEPTOR, LRPPRC, CYB5B, SAP130, ATXN7L1, YIPF4, TSG101, FGFR4, NUCB1, ADAM15, HIBCH,
TRAPPC9, EPS15L1, ERGIC3, DSPP, UCK2, DAND5, NDUFA13, ABHD12, LARS1, MCU, APRT, LRPAP1, RPS13, MDGA2, TRPM7, ST8SIA4, ZKSCAN1, RBL1, GULP1, DENND4C, TLK2, CLDN3, MB21D2, CALCR, ARHGAP11B,
TET3, LMBRD2, NPLOC4, TERF2IP, PKM, SARS2, LRRC58, PLPP3, CLCN6, PATJ, RALGAPA2, TSLIG1, COX6C, OGA, PIGM, LGR4, OSBPL10, PSMA7, MON2, PPIB, H3-3B, ALCAM, SLC2A6, CSE1L, NXN,
LRP6, PAXIP1, RTRAF, SLC44A1, RFX7, JAK2, FNBP4, RNF4, IWS1, ATP6AP1, BICD1, KIDINS220, ITGB5, USP1, WDR59, FZR1, RPS9, IRS1, MIPOL1, BLVRB, GTF3C1, KMT2C, IMMT, PCLAF, NUP35,
ELOVL7, CPEB3, CCNI, RGS17, GOLGB1, TET2, MAP3K1, MYOF, MDC1, TMEM164, SYNGR2, CYRIB, SLC35D4, TRAM2, RPS24, NELFCD, RPS3, SENP5, USP54, AGAP1, SERP1, LMX1B, CHLSN, COMT, INTS12,
ERI3, USP50, ZNF280D, ZNF652, POLR2L, PPP1R13B, RPL39, MECOM, RPL38, UCP2, BCAS3, MAP7, CYBC1, NEDD4L, CMBL, DOCK5, PPP2R2A, SPPL2A, FAM204A, STAU2, VPS53, ABL2, KYNU, DSCAM, MTMR12,
SEC61B, CALR, PACS1, ABHD2, SLC7A2, GATA3, SUMO2, CPNE3, TPK1, PIEZO1, AXIN1, TP53, PCSK1N, LTBP1, EEF2, SUSD6, ZNF766, BMPR1B, TFF3, HERC2, NFIA, ATP1A4, GAB2, STC2, DOCK1,
MYO5C, GLCCI1, MRPS18B, GMPR2, NRCAM, AGO4, NACA, KRT18, PTK2, MBOAT2, BABAM2, SYNE2, NPNT, STT3B, ZNF609, UBR5, KDM4B, FCHSD2, CELF1, NT5C2, RABGAP1L, SERF2, DLG5, DMXL2, TNRC6C,
SEC63, PAPSS1, RPL12, SHANK2, UHMK1, EXT1, NACC2, SLC4A7, TOP2A, KLHL20, DTNB, CRIM1, PRKDC, MSI2, ZNRF1, NAA38, FAF1, SEMA3C, RCOR1, TM7SF2, EFNA5, MORC3, ADGRG6, TOP2B, RPLP1,
PSMB5, TRIM28, ARFGEF1, MAGED1, TPBG, ATAD2, RMND5B, MACROD2, NUSAP1, TFF1, DNASE1, EIF2S3, NRIP1, RPL18A, RDX, PRDX5, PGP, NUDCD3, GPD2, UTP20, CTNNA1, RANBP9, SYTL2, FOXN3, SMIM14,
CLU, SMG6, RHOBTB3, COG6, ADAT1, NUP205, SEZ6L2, IGF1R, HIBADH, CELSR1, SNX29, CPSF7, CA2, APP, ECE1, PSMA6, KIF5B, NIPAL2, GPRC5C, DENND1A, WWC1, BSG, VTI1A, PUS7, SEC13,
VPS13B, GART, NOTCH3, EML1, TBC1D9, MLPH, ANKRD13D, RPL3, EXOC6B, RASSF8, HIVEP3, WWC3, PDE4D, ROCK2, ACTR10, CERS2, BMPR2, INTS7, TLK1, PGR, PABPC1, FAM13B, REST, SLC38A10, SCARB1,
MED13, RAPGEF1, PSMD5, NFATC2IP, ACSS3, GSK3B, KTN1, AAGAB, ARSD, ADIPOR2, MAP4, TRAPPC13, DBI, GNGT1, CDC50A, DDB2, P4HB, MAPK1IP1L, GPR160, LSG1, VCP, AGR2, KPNA1, LLGL2, SORT1,
CD63, ERBIN, MAP3K11, RPL19, FOXO3, RPL37A, TBC1D9B, ATP5MF, SHROOM2, HACD3, SSR1, ATOSA, AARS1, ACAD10, GRHL2, VPS13D, DNMT3A, RPL13A, ATP9A, NOS1AP, MYO1E, SON, SMC4, RPS8, RPS27,
SEC62, SPIDR, RPS10, PTPRN2, HMCN1, NPAS3, SSR4, GAPVD1, EMCN, CCDC170, APBB2, COL5A1, ARFIP1, HEXA, DOCK8, RPL31, RPL37, ADCY9, JMJD1C, OAZ1, PSMD1, PPDPF, FREM2, EMP2, RPS28,
LRBA, ACTG1, ARHGAP35, KCTD3, BICDL2, RPS19, SULF1, PXDN, PKN1, KAT6B, RPS11, PDE8A, AKAP9, INPP4B, BCAP31, PCBP2, PRR11, IER3, ANKRD17, S100PBP, CARM1, CDV3, PARD3B, SF3B1, RPS18,
KANSL1, AGTPBP1, PRKAR1B, URI1, ARHGEF10L, FGFR2, PLEKHA7, CUX1, EFCAB6, GPC6, SLMAP, DTWD1, CATSPERG, TOB1, UVRAG, LSM3, CTBP2, RPS17, ZFAND6, VAV2, ABCC5, LARP4B, SLC39A6, NRAS, KDM2A,
TMSB10, TBC1D5, ATP6V0D1, FASN, ZNF394, SLC25A17, USP15, DIP2B, ENOPH1, TIMELESS, SP3, GATAD2A, AMBRA1, WWTR1, WWP1, RNF139, EFL1, RPS29, UBE4A, PROSER2, FLNB, KRT8, ATXN3, WWOX

Down-regulated or lower (498):
PLEC, CAMSAP1, NFAT5, CASK, ACTR3, PCED1B, UBE4B, UBE2B, CCDC6, TRIM33, ADCY1, SRP54, HEATR1, JAK1, NDUFAF2, CRK, ARHGAP10, PRELID1, PITRM1, NDUFAF6, GOLGA1, TAOK1, ASAP1, CAPRIN1, RERE,
PBX1, DYNC1H1, CTTN, XRCC5, MTHFD1, DOCK9, PLEKHA6, NOP58, RAB25, LDLRAD3, SRSF4, TIMP3, UBC, PTPRA, IFI6, DHRS7B, REEP3, PSMC6, RABL6, TMEM192, SHTN1, DDX42, B4GALT1, SMG7, RSL1D1,
TNPO1, LIMK2, ELAVL1, TSR1, NFX1, ARFGEF3, AZIN1, ATXN7, SLC20A2, UBN1, NAP1L1, DIAPH2, PSPC1, HNRNPR, S100A10, WARS1, FGD4, CAMK2G, ARL15, IQGAP1, ATP6V1A, ZNF721, PDIA4, DIP2A, CHD8,
NR2F2, AKR1A1, MAP3K14, RPL34, PRMT2, ATXN1, THBS1, LRP11, USP34, FANCC, SNW1, HIF1A, RSU1, MARK3, ATP6V0E1, RPL6, PER2, CST3, GK5, BRIP1, PDZD8, GFPT1, DLC1, RPS6KA5, ANKLE2,
CDT1, MICU2, EIF2AK2, MBTPS1, METTL16, SLC24A3, NECAB1, MALRD1, PCMT1, HDGF, HDAC1, METTL8, ANAPC16, FANCA, MASTL, BLTP2, USP32, GMDS, TPST1, SEPHS1, PSMA3, DCPH1, PDXK, BIRC6, CPA6,
ARHGEF28, ESYT1, JUP, KRT80, PIKFYVE, SERINC1, PRKAR2A, PMP22, KPNA2, SREBF2, SUGP2, SSH2, CSNK1A1, PARD6B, POTEF, RAB1A, MAP4K5, PPP1R12A, LHFPL2, MGA, THOC7, SETD2, MAN1A2, AFF1, PRXL2A,
TMTC2, YTHDF3, MYDGF, KDM5B, HARS1, DLG1, TASP1, ARMC9, DTNA, ATF5, RREB1, SFMBT2, PPM1E, RNF41, WNK1, SPAG9, DNAJC5, KIAA1671, SETD7, DDX17, RPS15, SMAD5, TPI1, VOPP1, RAD51B,
FBXW4, LPP, MROH1, DYNC2H1, FNBP1, HNRNPC, MKLN1, HSP90AB1, UXS1, PDCD4, PALLD, MRTFA, ZNF251, WASHC5, WEE1, NAPG, H2BC5, VPS41, ITGB4, ZNF106, UBE2L3, PITPNC1, ECD, PI4KB, FBXO42,
ITGA2, PEBP1, PRICKLE2, ATF7IP2, DBNDD1, NIPBL, PTGES3, GSPT1, MBNL1, HSP90B1, ANO10, BPTF, ABCB9, FBXW5, NCOA3, NUP153, GNAS, ATG7, RPS14, TRIM24, TMED8, UGP2, DARS1, NUMB, TRIM44,
SIDT1, EZR, PPFIA1, TNRC6B, CA12, GNB1, L2HGDH, HOMER2, ADAR, MAPRE1, SERPINA3, TOP1, PPM1D, EIF3M, TPM3, GOLGA2, APPBP2, LARGE1, EIF4G3, SIL1, HELZ2, ZMYM2, ENO1, UBE3D, PLEKHA5,
TRAP1, RC3H1, RPL28, AKIRIN1, NMD3, VMP1, MYH14, LMNA, CLIC4, SIPA1L1, C2CD3, RRBP1, APOD, MAGI3, STAT1, SRFBP1, HSPA1A, PSMD6, PSMB7, PRPF40B, NEBL, INSR, RNF150, TMEM63A, VPS72,
SLC6A14, PRKAG2, ZSWIM6, RBBP6, COX5A, DNPEP, PFN1, ACTN4, HNRNPU, PMEPA1, PKN2, TUBD1, TAX1BP1, CAPZA2, ELAPOR1, MBTD1, ISG15, ZNF638, PERP, TMEM87A, ENSA, DCAF7, KDM7A, TM7SF3, XRN2,
CRADD, CENATAC, BTBD9, YWHAG, ATP5F1E, SRRM2, TRPS1, PLCB1, BRWD1, ASCC2, COPE, CAPZB, SNX4, BST2, XIAP, NRF1, FOXP1, UBE2M, HPS3, SYAP1, CPEB2, KDM6A, DDX6, PPP1R21, SMURF1,
CLSTN2, SMG5, ORC4, CYP20A1, STX12, MAPKAP1, KIF1B, CLIP1, MACF1, MAP4K3, RAB22A, LGALS3BP, PDXDC1, ZFAND3, LNPK, ZMYND8, HEATR5B, TIAM1, R3HDM2, RAB10, PCDH7, EPB41L5, CRYBG1, ACOT7, GPR137C,
PARP14, NCOR2, NAA25, NHSL1, NDUFS4, UTRN, ERLIN1, HSPD1, SGCG, KMT2E, SRPK2, CELSR2, NEMF, MLLT10, PIGL, CDK12, GALK2, CAMSAP2, ARID5B, PPP3CA, SYT1, WIPI2, MYL12A, SEMA4B, YWHAZ,
H1-10, GGPS1, MTDH, TGOLN2, RALGAPB, STX5, TFDP2, TMEM245, BRAF, ATXN2, ILF2, FAM234A, RAB31, PIK3R1, ZNF804B, EVPL, XPO4, SMYD3, TUBB4B, HSPB1, IFI27, RBM6, ERC2, TNRC18, GNA12,
TPM4, RAD23A, FOXO1, ZDHHC12, BMP7, RPRD2, NRG3, CANX, NFE2L2, RBM15, REV3L, STK39, LOC112694756, SLC30A5, NFIB, ADNP, INTS2, PTPRG, UBE2E1, SCFD2, ARID2, BRD4, RTN4, TBL1XR1, CEP290,
THSD4, SPG7, TEAD1, RGS6, IGFBP5, RMND1, PPP6R3, ZFP36L1, UBE2D2, BBX, FAM107B, PPP2R2D, GTF2IRD1, PKP4, GPHN, MUC16, MARCHF7, CSDE1, NCAM2, BRI3BP, KNL1, ASH1L, PSMC5, ANAPC5, MIDEAS,
MUSK, RALGAPA1, JARID2, YBX3, CXXC5, SMARCA4, HELZ, DCDC2, GALNT6, SYNGAP1, EIF2S1, MTCL2, PPP4R3A, ANKS1A, UBL4A, INTS8, TAOK3, EVL, ODF2, RNF216, POLR1A, PODXL, TMEM178B, PPM1H, CDK8,
UBA6, SCD, FUT8, ADRM1, TRRAP, ZNF367, APLP2, YWHAB, BMPR1A, MRPL41, PTPN14, CCDC125, SULF2, RAB6A, TANC2, AKAP13, ATP11C, TUBB, PPP2R3A, RBFOX2, TIMM23, LURAP1L, TTC19
